Organism: Homo sapiens
Source: Harmonizome dataset LINCS L1000 CMAP Chemical Perturbation Consensus Signatures
Set type: small molecule perturbation
Association: gene-small molecule associations by differential expression of gene following small molecule perturbation
Measurement: gene expression by L1000 assay

Increased expression (268):
MSRA, ADGRA3, SLC22A6, HAO2, MS4A3, SLC12A3, NPHS2, PGLYRP1, LGMN, DEFA4, DENND2D, MMP8, MCTP1, SLC27A2, BPI, SLC5A2, UBA5, CUBN, SERPINB10, CEACAM8, SLC13A3, FCGRT, ADAT1, ENOSF1, CAMP,
ALDH8A1, KRTAP5-8, THNSL2, HOXA5, SLC22A2, SLC5A4, ARSB, RNASE1, ZNF507, TGFA, HOXA4, FOLR2, PSMD7, GBA3, PTH1R, KIF5A, CHMP3, RPIA, CRYAA, CYP4A11, FMO1, ELANE, GLYAT, CD163, ADRB3,
DPYS, PRG2, PTPRO, PRDM10, CLIC2, ETV1, CACNA1H, RGL1, SATB2, TEX10, CADPS2, KIR3DL1, ANKRD34C, CACYBP, DPY19L1P1, LRP2, SPIN2A, PDE4C, CDH3, OLA1, PROZ, SLC16A6, TCN2, C1orf54, FPR3,
CHRDL1, NME8, FGF1, GPHN, BHMT2, USP14, DDAH1, SLA, SPP1, SLC2A9, DCP1A, SHTN1, PAH, DIPK2B, RNF185, ZNF75D, MAPK10, SUB1, DDX18, SLC22A11, BHMT, MTPAP, CNTN2, TP53TG1, RNF138,
F3, DGCR5, F2RL2, MMP9, GJA4, UMOD, SHBG, TRPV5, CA8, AMD1, MYO16, ACSM5, ZNF215, SLC17A7, MRPS30, ARMCX5, CRYBB1, AGK, MAN1A2, YTHDF2, USP29, FBXO5, KLK12, CD83, CTSG,
LITAF, TIAM2, PPP1R12B, CCNP, TGS1, CCNJ, DCHS2, MS4A4A, TMEM243, HHEX, TCERG1, SPINT3, AKAP8, CADM3-AS1, SH3GL2, ADSS2, SLC13A1, KL, TTC22, LHX3, ABCC6, CD209, NHLH1, CBLN1, CLN8,
DCLRE1A, KCMF1, AAK1, RGS6, RBM3, ODR4, A2M, MAIP1, DERL2, OSBPL1A, SPRY2, B4GALNT1, MIS12, PTRH2, RHPN1-AS1, TRMT2B, G3BP2, PUM3, NPL, GPRC5D, GPD1, FMO4, ENPEP, AQP7, SCAND2P,
SLC5A12, TCN1, BMX, NIT2, HPD, SLC7A2, FANCC, GPR52, CCDC59, PTPRB, BARX1, PSMD14, SLCO4A1, LTF, UCHL5, CEP170, NOL11, HDC, QTRT2, RNASE3, POLQ, RBBP8, SLC22A13, SLC17A5, COL4A6,
CAPN3, CBFB, XPNPEP2, EPX, POLE3, APOL5, MAPK13, PTP4A1, EXOG, KMO, USP2, DNAAF8, FBP1, VRK1, RPL23AP32, NEUROD6, IDI2-AS1, PSME3IP1, STK32B, ORM1, RALYL, HOXA11, USPL1, TXNRD3, SCAMP5,
MYLIP, IFNA17, RBFA, AZU1, GSPT2, EPCAM, PLBD1, OR7A5, PHLPP2, NPAP1, PRG3, MAK16, TRIM44, PRY, SLC4A4, E2F6, EIPR1, PIGL, OR10H3, PLOD2, KIR2DS4, FAM20B, CASR, CHD7, TAS2R13,
DHFR, DCSTAMP, DNAJA4, ZER1, SLC30A3, CYP24A1, COXFA4, TRAF1, CLDN17, SLC6A13, SRSF6, NIF3L1, KIAA0319L, HLA-DOB, AMPH, KCNMB1, MSANTD2, PNO1

Decreased expression (231):
MARK4 PCYOX1L CDKN2A IL15 FLT3LG PRMT2IP ZDHHC8BP LMCD1 CCL27 OSR2 RABAC1 PLEKHF1 ITPR2 PRKCA DOK4 CDC42EP4 LGALS3BP IL9 SSBP2 AAMDC MAVS GATA4 LAMB4 PLPPR2 POPDC3
ZNF79 VGLL3 RBCK1 MAB21L2 ANKZF1 PTGER2 PTTG1IP CELSR3 IFT140 ULK1 BST2 CTSF ZNF185 DPEP3 ARL4D P3H1 SOX30 ASAP3 RASSF7 BORCS6 DPP4 APOA1 MYO9B SST DCUN1D2
MYT1 LRFN3 CCNA1 RRAS2 KIF1C IFI30 DAG1 MKKS PNPLA6 GALT TMPRSS2 MAP4K2 INTS8 L1CAM BAZ2A ATG2A GNPTAB COLQ TM9SF4 FAM30A ASPHD1 CD99 PPP2R2B EXOC6B WIZ
CDKN2B EPHB6 IGSF3 ATRN CCN5 SGCG OPRM1 LRRN3 HEG1 SMARCD2 IL2RG GGPS1 TMPRSS4 TLE4 NPR1 OAS3 CBS SPAG8 PTPRG SLC25A23 POU3F4 FCHO1 STK3 GCAT IDH1
RAD21L1 ODAM CARS2 LZTS3 DDX60 CDH13 STRN4 NEDD9 WNT5A HDHD3 NAGA GLT8D1 GCDH NID1 CRYBA2 PCDH1 WFS1 CHST12 MAD1L1 HSD17B4 UBE2L6 BTF3P11 PNPO GPR4 PRR14
LMBR1L SEMA3D NLRP2 GOLGA2P5 HOXC13 CDC25B IL3 AEBP1 ACOXL SAC3D1 DGKA PWWP3A POF1B ADGRF1 HSDL2 PLEKHO1 EDIL3 PDGFRB SSBP3 FOSL2 NBR1 MAP3K11 BCAT2 COL7A1 DKK3
CAMK4 NSFL1C GNPAT ZBTB32 ITGA5 MSI1 OAS2 PKNOX2 DBP CBLB TKTL1 COL16A1 VPS16 CEP70 IFITM2 IFI35 RECK ANTXR1 ST6GALNAC5 PLPPR4 SNPH ST6GALNAC4 TNK2 PGGHG KIAA0930
EXTL3 ADRB1 IGF2BP1 MPZL1 SIDT2 TTLL5 METTL25B RPS2 ARHGAP28 RGS9 PAFAH1B3 FDFT1 MID1IP1 RSF1 APEH HOXC6 ELF2 AP5Z1 PSME2 RAB8B FOCAD CDIPT SHARPIN RGS14 PTPRA
CLEC2D HAPLN1 VAMP5 NPR2 SMAD6 ATXN1 LGR4 LCT ARAP1 SERPING1 PHF20 FGF12 LOXL1 CBLC CTSZ AVIL HLTF PPP2R5B CEMIP CSPG4 DNM2 AOPEP SLC9A2 GRAP2 P3H4
ZNF506 ARHGEF1 PELP1 RRAS SGMS1 IFI44

Gene list: BRD-K06408981
